Organism: Homo sapiens
Source: Enrichr library LINCS L1000 Chem Pert
Set type: genes differentially expressed after treatment with a drug or compound
Resource: https://clue.io/

Up-regulated or higher (83):
ALOX5AP, APOOL, PSMD10, ARHGEF10, NR0B2, NOX4, PYGL, ITCH, TBX10, EMCN, NRIP1, WSB1, ITGA10, KDM4A, HSPH1, COL1A2, WASHC3, AREG, NFIL3, EMILIN1, CBLB, CHMP4A, MOG, NPY, PKP3,
CCKBR, PARD6B, TCF20, APOBEC3A, HTR5A, PTMA, AP2S1, BMP3, TJAP1, DTNA, PAGR1, PPP1R14B, SEC23A, QKI, MAP7D1, OR10J1, C11orf71, PHGDH, TMEM97, CCDC59, INTS1, CCT8, KIRREL1, GAPDH, ULK2,
CDC42EP4, IGLL1, IGHMBP2, AKAP9, CRCT1, NSUN6, CYP1A2, AURKA, PTK2B, JUN, ING1, MPC2, APOBEC3B, NR0B1, AKAP8L, COL4A3, ZNF132, NR4A3, TM4SF1, IL16, DICER1, EIF4E, INF2, TBC1D1, PRCP,
NRF1, HNRNPA3, DYNC1LI2, ADH5, CALU, NOX5, ZKSCAN5, HAVCR1

Down-regulated or lower (76):
- ABCB6 (ATP binding cassette subfamily B member 6 (LAN blood group))
- ACADL (acyl-CoA dehydrogenase long chain)
- ADAM3A (ADAM metallopeptidase domain 3A (pseudogene))
- ADM (adrenomedullin)
- ADRB2 (adrenoceptor beta 2)
- AKR1C1 (aldo-keto reductase family 1 member C1)
- AKT3 (AKT serine/threonine kinase 3)
- APEH (acylaminoacyl-peptide hydrolase)
- ARHGAP25 (Rho GTPase activating protein 25)
- ARID3B (AT-rich interaction domain 3B)
- ASB4 (ankyrin repeat and SOCS box containing 4)
- ASGR2 (asialoglycoprotein receptor 2)
- BAIAP3 (BAI1 associated protein 3)
- BCL2 (BCL2 apoptosis regulator)
- BIN1 (bridging integrator 1)
- BMP1 (bone morphogenetic protein 1)
- BRCA2 (BRCA2 DNA repair associated)
- CARMIL1 (capping protein regulator and myosin 1 linker 1)
- CARTPT (CART prepropeptide)
- CD6 (CD6 molecule)
- CDC14A (cell division cycle 14A)
- CDC45 (cell division cycle 45)
- CDKN1A (cyclin dependent kinase inhibitor 1A)
- CEP83 (centrosomal protein 83)
- CLDN18 (claudin 18)
- CLK4 (CDC like kinase 4)
- CLXN (calaxin)
- COL8A1 (collagen type VIII alpha 1 chain)
- CPSF1 (cleavage and polyadenylation specific factor 1)
- CRYZ (crystallin zeta)
- CTNNA1 (catenin alpha 1)
- CYP3A43 (cytochrome P450 family 3 subfamily A member 43)
- DAXX (death domain associated protein)
- DDR2 (discoidin domain receptor tyrosine kinase 2)
- DDX3X (DEAD-box helicase 3 X-linked)
- DENR (density regulated re-initiation and release factor)
- DHRS2 (dehydrogenase/reductase 2)
- DICER1 (dicer 1, ribonuclease III)
- DKC1 (dyskerin pseudouridine synthase 1)
- DNAH2 (dynein axonemal heavy chain 2)
- DNAJC4 (DnaJ heat shock protein family (Hsp40) member C4)
- DPY19L2P2 (DPY19L2 pseudogene 2)
- DRD3 (dopamine receptor D3)
- EGFR (epidermal growth factor receptor)
- EPAS1 (endothelial PAS domain protein 1)
- EPHA3 (EPH receptor A3)
- ESS2 (ess-2 spliceosome associated protein)
- FAM149B1 (family with sequence similarity 149 member B1)
- FBN1 (fibrillin 1)
- FEZ2 (fasciculation and elongation protein zeta 2)
- FUBP1 (far upstream element binding protein 1)
- GOLPH3L (golgi phosphoprotein 3 like)
- H2BC8 (H2B clustered histone 8)
- HMGCR (3-hydroxy-3-methylglutaryl-CoA reductase)
- HTRA1 (HtrA serine peptidase 1)
- KDSR (3-ketodihydrosphingosine reductase)
- LDLRAP1 (low density lipoprotein receptor adaptor protein 1)
- LINC00574 (long independently transcribed non-coding RNA 574)
- LINC01565 (long independently transcribed non-coding RNA 1565)
- MTCL1 (microtubule crosslinking factor 1)
- OPLAH (5-oxoprolinase, ATP-hydrolysing)
- PLEKHH3 (pleckstrin homology, MyTH4 and FERM domain containing H3)
- PPIG (peptidylprolyl isomerase G)
- PSMC6 (proteasome 26S subunit, ATPase 6)
- PVRIG (PVR related immunoglobulin domain containing)
- RAE1 (ribonucleic acid export 1)
- RFX1 (regulatory factor X1)
- RXYLT1 (ribitol xylosyltransferase 1)
- SLC27A3 (solute carrier family 27 member 3)
- SLC38A6 (solute carrier family 38 member 6)
- STX1A (syntaxin 1A)
- ZSCAN12 (zinc finger and SCAN domain containing 12)
- ZSCAN16 (zinc finger and SCAN domain containing 16)
- ZSCAN2 (zinc finger and SCAN domain containing 2)
- ZYX (zyxin)
- ZZEF1 (zinc finger ZZ-type and EF-hand domain containing 1)

Gene set: CPC006 RKO 6H-BRD-K56411643-10.0
